Sca3 Atxn3 75-80 Cags GSE108069 1
Mus musculus, Enrichr library RNAseq Automatic GEO Signatures Mouse

Study: GSE108069
Set type: genes differentially expressed between conditions of a GEO RNA-seq study

Up-regulated or higher (250):
Spty2d1, Cep170, Gprin3, Plp1, Megf9, Phf13, Bltp3b, Gbe1, Nufip2, Smc4, D16Ertd472e, Trim12c, Psd3, Arfip1, Elf1, Bbx, Kdr, Ing3, Cul3, Lnpk, Ptgs2, Reck, Lrrfip1, Gclc, BC048403,
Erp44, She, Adk, Ndnf, Sez6, Slc7a11, Ifi208, Ranbp2, Baz2b, Klrc2, Tmem185b, Atf1, Resf1, Cd28, Yes1, Ankib1, Vezf1, Rock2, Pgam5, Ifi206, Dennd4c, Hnrnpab, Ptprc, Ap1s3, F2r,
Il9r, Tpp2, Trp53inp1, Eif3a, Rbm27, Chm, Klra6, Zfand5, Ugcg, Slfn9, Nkrf, Hnrnph2, Ar, Rnf103, Purb, Rras2, Thoc2, Fgf13, Drc1, Runx2, Tirap, Mtdh, Gtf2a1, Ppp3ca, Pum2,
Ugt1a6a, Gvin4, Chmp1b, Rock1, Pnrc1, Rap2b, Cyld, Arl4d, Mtmr6, Top1, Pogk, Osbpl8, Bcl2, GM21967, Il18r1, Fbxo32, Tm9sf2, Rps6ka3, Herpud2, Ppig, Nsrp1, Maneal, Ust, Gopc, Ncoa2,
Eid2, Dkc1, Sav1, Sppl2a, Gimap8, Yy1, Pura, Atrx, Nemf, Atxn3, Cnot6l, Maml2, E2f3, 3110070M22Rik, Pik3r1, Rrs1, Dipk2a, Klf6, Map2k4, Gvin2, Zfp36l2, Plcxd2, Alyreffm1, Wipf1, Ate1,
Trappc8, Zbtb35, Csnk1g1, Dnajc3, Nmnat2, Plk2, Csnk1a1, Cst7, Tle4, Mphosph10, Man1a2, Mis12, Star, Nefh, Gramd2b, Fam184a, Sardh, Gvin1, Crtam, Fam204a, Rif1, Trgc2, Samd3, Tnfsf8, Cul4b,
Erbin, Tob1, Skint8, Abce1, Tcf12, Nyx, Fzd5, Msl2, Cbll1, Tnpo1, Sp4, Slc30a1, Vps35, Ubr3, Grm1, Eea1, Jrkl, Boll, Errfi1, Crim1, Zfp292, Tapt1, Cd69, Atp11b, Ptpn4,
Mga, Gpr15, Kbtbd7, Gnai3, Celf2, Klra10, Arhgap28, Rab11fip2, Trgv4, Crebrf, Rell1, Cpsf2, Fbxl3, Cacul1, Rasa2, Gm38317, Tbc1d15, Spata31e2, Capza1-ps1, Acap2, Vcpip1, Snx13, Ttc39b, Klra1, Chd1,
Prkaa1, Zswim6, Kras, Braf, Smarca5, Slc72a1, Tigd4, Septin7, Dmrta1, Nt5e, Nck1, Hmgn5, Sde2, Rnf138, Cstf2t, Xylt1, Tnfsf10, Golim4, Taf4b, Trip11, Prpf40a, Mbtps2, Psd2, Sec63, Spin2c,
Tpbgl, Cdc42ep3, Nrip1, Tent5a, Topors, Arhgap5, Casd1, Dsel, Mindy2, Qser1, Phc3, Il10rb, Gata3, Mtmr1, Zkscan1, Map3k1, Arid4a, Tnks, Npm1, Slc16a1, Hs3st3b1, Rnf146, Cert1, Atp2b1, Arap2

Down-regulated or lower (250):
2810025M15Rik Abcc10 Abhd16a Acaa1a Acads Acap3 Acot8 Actr1b Acvrl1 Adamts10 Adgrg6 Adora3 Alox15 Anapc11 Ankrd54 Ap2s1 Ap4m1 Ap5z1 Apba3 Apeh Atat1 Atp13a2 B9d2 Bad Bbln
BC017158 Bcl2l12 C1qtnf12 Capn15 Cbr3 Ccdc134 Ccdc69 Cdk10 Cdk3 Cdk5 Chpf2 Clcn7 Commd4 Cpne5 Cpsf4 Cul9 Cyb561d2 Cyp11a1 Deaf1 Dele1 Dgcr6 Dnal4 Dnase1l2 Dnpep Dolpp1
Dus3l Dxo E4f1 Eif2d Elmo3 Emid1 Endov Esrra Exosc5 Faap100 Fam193b Fbxl6 Fbxo24 Fcho1 Fchsd1 Fcsk Fuz Gba2 Get4 Ggnbp1 Gm10384 Gmip Gna11 Gnl1 Gorasp1
Gtpbp3 Gtpbp6 Hacl2 Hbq1a Hcfc1r1 Ppox Hes5 Hic1 Id1 Iffo1 Il11ra1 Ino80e Inpp5j Ints1 Iqce Jmjd8 Josd2 Jup Kansl3 Klhdc8b Klhl17 Klhl18 Kmt5c Kyat1 Lama5
Lemd2 Llgl2 Lpcat3 Lrfn1 Lrtm2 Lsm4 Lztr1 Mamdc4 Man2c1 Map3k10 Map3k6 Mapk7 Mapk8ip3 Matk Meaf6 Mfsd12 Mief2 Miga2 Miip Mon1a Mpg Mrpl14 Mrpl34 Mthfsd Mybl2
Myg1 Myo1h Naa38 Naaladl1 Nagk Naprt Naxd Naxe Nckipsd Ncln Ncr3-ps Ndufa11 Ndufa13 Ndufaf3 Ndufs8 Nek3 Neurl2 Nim1k Nme3 Nsmf Ntmt1 Nudt14 Nudt22 Nyap1 Ogfod2
Ogg1 Pam16 Pbld2 Pbx4 Pcnx3 Pdzd2 Pex10 Pex6 Phxr4 Pick1 Pin1 Pitpnm1 Plcb2 Plec Plekhm2 Plxnd1 Pmm2 Polr2l Pop7 Ppdpf Ppef2 Ppp1r37 Prodh Prxl2b Rab40c
Rap1gap Rbck1 Rcn3 Rfxank Rhbdd3 Rhobtb1 Rnf123 Rnf187 Rnh1 Romo1 Rpl35rt Rpl41 Rps16 Rps3a3 Rps6kb2 Rpusd1 Rsph10b Rusc1 Scrib Sh3glb2 Sh3rf3 Sirt6 Siva1 Skic2 Slc12a9
Slc25a35 Slc27a1 Slc35h1 Slc66a1 Smg5 Snx21 Spns3 Ssh3 Stimate Stk11ip Strn4 Sugp2 Susd3 Syngap1 Sytl1 Tbc1d13 Tbcb Tchp Tcirg1 Tctn1 Tfpt Timm17b Tjp3 Tm2d3 Tnfrsf14
Tnip1 Tnip2 Tom1l2 Trip6 Trpm4 Trpt1 Tssc4 Tti1 Ubb-ps Uba52 Uqcr10 Uqcr11 Uqcrq Vps51 Vps9d1 Wdr24 Wdr90 Whr1 Xylt2 Zbtb48 Zdhhc12 Zfp213 Zfp523 Zfp653 Zfyve19
